# Penfluridol_MIA PaCa-2

Organism: Homo sapiens
Source: Harmonizome dataset Tahoe Therapeutics Tahoe 100M Perturbation Atlas
Set type: drug perturbation
Association: gene-drug perturbation associations by differential expression of gene following drug perturbation
Measurement: gene expression by RNA-seq

Penfluridol perturbation in MIA PaCa-2 cell line (Tahoe Therapeutics)

Increased expression (100):
PTMA, DST, HSP90AB1, TMSB4X, ENO1, HSP90AA1, NPM1, EEF1A1, FMNL2, EFNA5, RPS12, POTEF, SOD2, PCBP2, HSPA9, DNAJC5, TOP2A, RPL3, CCNL1, PGK1, ENO2, MYH9, PLK2, SET, MLLT10,
B2M, RPS6, MSN, PABPC1, MATR3, TSC22D1, HNRNPA1, CENPF, HNRNPH1, FXR1, RAD51B, IL1RAPL1, SRPK2, PUM2, RNF145, RPS18, SQSTM1, RPS3, XPO1, HNRNPU, DYRK1A, ADAM17, SLK, BNIP3L, NFAT5,
DDIT4, SMG1, EIF4G1, ZNF292, CKAP5, SERPINA3, GARS1, PTPRJ, TPM3, NUP58, GOLGA4, HUWE1, FNIP1, FAM13B, HNRNPA2B1, MYOF, UBA6, FAR1, RASAL2, PIAS2, SPIRE1, CNOT1, HMGB2, YWHAG, RPS17,
HDGF, YWHAE, ZDHHC14, LUC7L3, APP, CDK19, SEMA3C, FAF1, RAB18, SRSF11, ASPH, KCNMA1, WDR43, MEF2A, EIF5, ARRDC3, OSBPL8, BCLAF1, PPP1R15A, VMP1, NCKAP1, ZNF148, CDC73, SFPQ, ZCCHC7

Decreased expression (100):
GAPDH, VIM, TXNRD1, TM4SF1, MT2A, HSPA5, HSP90B1, AHNAK, SLC4A7, SMURF2, SERPINB9, MT1E, ACTG1, EGR1, SRGN, CD44, GCLM, EMP1, ARHGAP5, MAP1LC3B, WWTR1, HDLBP, MT1X, ASAP1, SEMA3A,
TMSB10, ATP2B4, ASAP2, IGF2BP3, TPT1, TNFRSF10D, OSMR, ITGB1, RGS4, TFPI, CAPN2, PYGL, BMERB1, RRBP1, PYGB, NPAS2, SLC38A2, PHLDB2, ZBTB38, PARP4, GNB1, KPNB1, GPRC5A, NT5E, LMAN1,
PRKRIP1, RABGEF1, RAI1, SPRY4, SDCCAG8, CAVIN1, KPNA4, SCD, DPYSL2, POLR2A, USP34, TMEM263, PAIP2, LOXL2, STK17A, FKBP10, ARF1, AP3B1, RIGI, GCNT2, CMIP, S100A10, SERPINB1, HMGA1, FERMT1,
LOC112694756, ERCC1, GNAS, HELZ2, CALU, ZMYND8, RPS8, ADGRG6, PTPRF, PRG2, RPL35A, ANTXR2, EHBP1, NCEH1, RAP2B, UAP1, ANXA2, DNTTIP1, FBXO11, IARS1, ARHGAP29, PSD3, YBX3, BPTF, YEATS2
